Methylprednisolone succinate_NCI-H661
Homo sapiens, Harmonizome dataset Tahoe Therapeutics Tahoe 100M Perturbation Atlas

Methylprednisolone succinate perturbation in NCI-H661 cell line (Tahoe Therapeutics)

Set type: drug perturbation
Association: gene-drug perturbation associations by differential expression of gene following drug perturbation
Measurement: gene expression by RNA-seq

Increased expression (100):
- COL5A2 (collagen type V alpha 2 chain)
- IMMP2L (inner mitochondrial membrane peptidase subunit 2)
- HNRNPA2B1 (heterogeneous nuclear ribonucleoprotein A2/B1)
- ERBB4 (erb-b2 receptor tyrosine kinase 4)
- DST (dystonin)
- CDH10 (cadherin 10)
- PGAP1 (post-GPI attachment to proteins inositol deacylase 1)
- UACA (uveal autoantigen with coiled-coil domains and ankyrin repeats)
- ADGRL2 (adhesion G protein-coupled receptor L2)
- TSC22D2 (TSC22 domain family member 2)
- COL11A1 (collagen type XI alpha 1 chain)
- CDH6 (cadherin 6)
- FNDC3B (fibronectin type III domain containing 3B)
- RERE (arginine-glutamic acid dipeptide repeats)
- ADAM9 (ADAM metallopeptidase domain 9)
- HDAC9 (histone deacetylase 9)
- NCAM2 (neural cell adhesion molecule 2)
- PCDH9 (protocadherin 9)
- TRIO (trio Rho guanine nucleotide exchange factor)
- SEMA3A (semaphorin 3A)
- KMT2E (lysine methyltransferase 2E (inactive))
- NCKAP1 (NCK associated protein 1)
- ADGRV1 (adhesion G protein-coupled receptor V1)
- ITGAV (integrin subunit alpha V)
- ITGB1 (integrin subunit beta 1)
- ZEB2 (zinc finger E-box binding homeobox 2)
- MED13L (mediator complex subunit 13L)
- PRTG (protogenin)
- STAG2 (STAG2 cohesin complex component)
- PRKDC (protein kinase, DNA-activated, catalytic subunit)
- ZMYM2 (zinc finger MYM-type containing 2)
- TCEA1 (transcription elongation factor A1)
- RAPGEF2 (Rap guanine nucleotide exchange factor 2)
- SEMA3C (semaphorin 3C)
- TOP2A (DNA topoisomerase II alpha)
- ADGRL3 (adhesion G protein-coupled receptor L3)
- PTK2 (protein tyrosine kinase 2)
- TENM3 (teneurin transmembrane protein 3)
- ZFAND3 (zinc finger AN1-type containing 3)
- NHSL1 (NHS like 1)
- CHD1 (chromodomain helicase DNA binding protein 1)
- YWHAZ (tyrosine 3-monooxygenase/tryptophan 5-monooxygenase activation protein zeta)
- ACSL3 (acyl-CoA synthetase long chain family member 3)
- MACF1 (microtubule actin crosslinking factor 1)
- ECT2 (epithelial cell transforming 2)
- CFL2 (cofilin 2)
- ANK2 (ankyrin 2)
- ZNF608 (zinc finger protein 608)
- RBMS3 (RNA binding motif single stranded interacting protein 3)
- FUBP1 (far upstream element binding protein 1)
- YES1 (YES proto-oncogene 1, Src family tyrosine kinase)
- KMT2C (lysine methyltransferase 2C)
- RAI1 (retinoic acid induced 1)
- PPP4R1 (protein phosphatase 4 regulatory subunit 1)
- GALNTL6 (polypeptide N-acetylgalactosaminyltransferase like 6)
- ANXA2 (annexin A2)
- PDGFC (platelet derived growth factor C)
- TRPS1 (transcriptional repressor GATA binding 1)
- UBR5 (ubiquitin protein ligase E3 component n-recognin 5)
- STRN3 (striatin 3)
- MYH9 (myosin heavy chain 9)
- HYCC1 (hyccin PI4KA lipid kinase complex subunit 1)
- RASAL2 (RAS protein activator like 2)
- POLR2B (RNA polymerase II subunit B)
- RREB1 (ras responsive element binding protein 1)
- ROBO1 (roundabout guidance receptor 1)
- METAP2 (methionyl aminopeptidase 2)
- PCLO (piccolo presynaptic cytomatrix protein)
- TTC28 (tetratricopeptide repeat domain 28)
- G2E3 (G2/M-phase specific E3 ubiquitin protein ligase)
- PUM1 (pumilio RNA binding family member 1)
- HNRNPH3 (heterogeneous nuclear ribonucleoprotein H3)
- NFAT5 (nuclear factor of activated T cells 5)
- UBQLN1 (ubiquilin 1)
- CENPE (centromere protein E)
- AKAP13 (A-kinase anchoring protein 13)
- MKLN1 (muskelin 1)
- ENAH (ENAH actin regulator)
- PRR16 (proline rich 16)
- ANXA1 (annexin A1)
- MAP4K4 (mitogen-activated protein kinase kinase kinase kinase 4)
- RBM33 (RNA binding motif protein 33)
- BIRC6 (baculoviral IAP repeat containing 6)
- PRKD1 (protein kinase D1)
- COLEC11 (collectin subfamily member 11)
- SOX5 (SRY-box transcription factor 5)
- SUPT5H (SPT5 homolog, DSIF elongation factor subunit)
- TOX (thymocyte selection associated high mobility group box)
- UTRN (utrophin)
- CDC73 (cell division cycle 73)
- SMURF2 (SMAD specific E3 ubiquitin protein ligase 2)
- SMC4 (structural maintenance of chromosomes 4)
- PPM1D (protein phosphatase, Mg2+/Mn2+ dependent 1D)
- ZNF217 (zinc finger protein 217)
- SAMD4A (sterile alpha motif domain containing 4A)
- ANXA5 (annexin A5)
- SHROOM3 (shroom family member 3)
- EEF1A1 (eukaryotic translation elongation factor 1 alpha 1)
- GPBP1 (GC-rich promoter binding protein 1)
- ANKRD17 (ankyrin repeat domain 17)

Decreased expression (100):
TMSB10 VIM HSPA5 RPS16 GAPDH RPS19 ACTG1 RPS27A RPS8 RPL23 RPL35A RPLP1 RPS12 RPS3 RPS6 UBC EEF2 TPT1 RPL37A NPM1 PTMA RPL19 RPL31 MDK PSMA7
ENO1 RPLP2 EIF1 GNAS CNRIP1 RPL5 RPL12 RACK1 RPS13 RPS25 RPL26 RPL37 LOC112694756 RPS21 TMSB4X HSP90AA1 NAP1L1 RPL9 FTL PFN1 CDK6 RPL36 S100A10 RPS14 RPL36A
RPL11 RPS4X POTEF RPL15 APOE EAPP RPS24 ATF4 RPS17 BAZ1A RPL32 NR2F1 RPL38 RPS20 ID1 RPS29 SPDYA JUN HSPB1 RPS5 PDIA3 RPL34 B2M RSL1D1 UBA52
PRRC2C RAB7A EIF4A1 GARS1 HNRNPH1 RCC1 LOC102724023 GNB1 EIF5B RPLP0 HSP90B1 MYL12B DNAJB1 CCT4 RPL23A RPL7A MARCKS RPL17-C18orf32 CDK12 RPS10 FTH1 RPS28 PA2G4 EIF2S2 UBB
